AGPS
Homo sapiens, CM4AI KOLF21J CRISPRi Gene Perturbation Atlas, Harmonizome

Up-regulated genes (277):
ABCB11, ABLIM3, ACOX2, ADH6, ALDH3B1, ANKRD2, ANKS4B, ANO3, APCDD1, APOA1, APOBEC3G, APOL3, ARHGAP36, ARSA, ASB1, ATP10B, ATP6V1E1, B4GALNT2, BBS12, BET1, BRICD5, BSPH1, C11orf16, C11orf91, C12orf42,
C13orf46, C1QL2, CACNA2D3, CACNA2D4, CALCA, CAMP, CARD9, CATIP, CBFA2T3, CBX1, CCDC163, CCDC190, CCNC, CCR9, CD38, CD53, CD6, CD68, CDH15, CDHR2, CDK16, CHRFAM7A, CHRNA10, CIMAP1C, CLEC1A,
CLEC4G, CNTF, CPHXL2, CREG2, CTHRC1, CXCL2, CXCR5, CXCR6, DES, DNAH8, DNAI7, DPRX, DRC7, DRD3, DUSP29, EEF2, ELF4, EMG1, EPHA5, EXOC2, FAM110B, FAM177B, FAM216B, FAM229A, FAM90A26,
FBXO15, FBXO9, FIMP1, FNDC8, FOXA2, FOXP3, FOXS1, FRK, FZD9, GAB3, GAB4, GALNT4, GARIN6, GATA2, GBX1, GDPD5, GJA4, GLB1, GLIPR1, GLRA3, GMFG, GNG2, GOLGA6B, GOLGA6C, GPR107,
GPR52, GPR78, GPR83, GZMM, H2AC15, HCK, HGD, HSD17B13, HSF1, HSH2D, IFIT2, IFT70B, IL17C, IL31RA, ILDR1, IMPG2, INHBC, INHBE, IRAG2, IRF8, ITIH2, ITPKA, IZUMO3, JMJD6, KCNA7,
KCND3, KCNJ4, KCNK9, KCTD19, KLHL10, KRT74, LDHC, LGR6, LMX1B, LOC107986837, LOC124903233, LPA, LRRC46, LURAP1L, LY96, MAB21L2, MAG, MAPK15, MATCAP2, MED30, MESP1, MMP1, MMP3, MPP4, MRC1,
MSC, MSMP, MSX2, MT3, MTRR, MUC16, MUC17, MUCL3, MUSTN1, NDST4, NFIX, NLRP10, NLRP3, NOS3, NOXO1, NPR1, NRIP2, NXPH3, OR13A1, OR1F1, OR1R1, OR2AG1, OR56A4, OTP, PAN2,
PAX5, PAX8, PAX9, PCDHB7, PCDHGA4, PEAR1, PENK, PGBD4, PHKG2, PIKFYVE, PLSCR2, POF1B, POSTN, PPDPFL, PPP1R14C, PPP3R1, PRELP, PRKCSH, PROM2, PRR18, PRSS22, PRSS53, PRSS55, PSD4, PSG9,
PSMG3, PTGER2, PTGER3, PXDC1, RAPSN, RASGRP2, RBBP8NL, REL, RGPD3, RTN4RL1, SCO2, SCRT2, SCUBE3, SDF4, SEC14L3, SEMA3G, SERPINE3, SH2D7, SH3PXD2B, SH3TC1, SLC22A10, SLC22A13, SLC28A3, SLC2A5, SLC37A3,
SLC4A3, SLC4A7, SLC5A11, SLC6A7, SLX1A, SMIM17, SMIM32, SPAG4, SPATA3, SPDYE4, SPECC1, SRGN, SRRM5, SRSF8, ST18, ST8SIA1, STK31, STRC, SULT6B1, TAOK2, TAS2R4, TBC1D28, TCAIM, TEX12, THAP6,
THSD1, TIMM50, TMEM204, TMEM233, TMEM43, TMIE, TMOD1, TMPRSS3, TMPRSS4, TNFRSF13C, TNFSF10, TNFSF4, TPSG1, TRIM60, TRPV3, TSPAN1, TSPAN32, TTLL12, UBE2U, UBQLN2, UBXN10, UCHL1, UNC50, VWF, WAS,
ZBTB12, ZSCAN18
